Gene list: Apixaban
Species: Homo sapiens
Database: Enrichr library LINCS L1000 Chem Pert Consensus Sigs
Set type: genes differentially expressed after treatment with a drug or compound
Resource: https://maayanlab.cloud/sigcom-lincs/#/Download

Up-regulated or higher (246):
ABCA3 ABCA8 ABCD3 ABLIM1 ACAD8 ACADL ACOT9 ACSL1 ADGRL2 ALDH1A1 AMOTL2 ANOS1 AQP3 ARL5A ASPN ASRGL1 ATG3 ATP6V1D AXL AZGP1 BMPR1A BTBD3 CAVIN3 CBX5 CCDC86
CD34 CD36 CDC20 CDC45 CDKN2C CDS1 CHN1 CHN2 CHRNA1 CNDP2 CNPY3 COBL COL15A1 COL4A1 COL4A2 CPM CPVL CRIP1 CST6 CTSC CUX1 CXCL14 CYP4B1 DDX39A DDX3Y
DEGS1 DIO2 DIXDC1 DNMT1 DOCK9 DPAGT1 EAPP ECHDC3 EFEMP1 EGLN3 EIF1AY EIF4G1 ELOVL5 ENPEP EPCAM ERBB3 EXPH5 FBXL14 FBXL5 FEN1 FILIP1L FIS1 FLRT3 FRMD4B G6PD
GALNT6 GRB14 GSTA4 GSTT1 HEY2 HIRA HNRNPA1 HOXB2 HOXC6 HSPB8 HTRA1 IARS2 IFI44L IFT57 IGF1 IL1R1 IL6ST IMPA2 IRF8 ITIH5 KANK1 KCND3 KCNJ15 KCNJ8 KCTD12
KCTD3 KDM5D KIAA0040 KIF5B KLHL9 KRT10 KRT2 KRT7 LACTB2 LAMP5 LIMCH1 LRIG1 LTB LXN MAF MANSC1 MAP7 MCAM MFHAS1 MGP MICU2 MIPEP MLLT11 MMP2 MOB4
MORC4 MPDZ MRPL19 MRPL34 MS4A6A MTCL1 MTUS1 MX1 MYO5C NAT1 NCALD NEFH NES NFATC3 NFIB NGDN NNMT NPR3 NPY1R NR2F2 NRP1 NUDT9 ORMDL2 OSBPL10 OSBPL1A
OXA1L PALMD PCLAF PCNA PCSK5 PDGFD PDLIM4 PHACTR2 PLAAT3 PLEKHF2 PLOD2 PNN POLE2 PON2 PPA2 PPP1R2 PRDX2 PROCR PROM1 PTGS2 PTPN13 PTPRM PTPRN2 PTS PWP1
PXDC1 PXDN PYROXD1 RAD23B RAD51C RAI2 RAPGEF5 RBP1 RGCC RIN2 RNASE1 RPL10 RPS4Y1 RRS1 RTN2 RUFY3 S100A4 SCGB1D2 SDF2L1 SECISBP2L SFRP1 SH3BP4 SHROOM2 SIK3 SLC1A1
SLC20A1 SLC25A6 SLC26A2 SLC29A1 SLC2A3 SLC30A1 SLC38A1 SLC3A1 SMS SMYD2 SOX2 SPON1 SPTSSA SSBP2 STARD13 STUB1 TACC2 TACSTD2 TBC1D4 TCIM TGFBI TGFBR2 TGM2 THAP11 THSD7A
TMEM123 TMEM165 TMEM204 TMPRSS3 TMSB15A TNC TPBG TPPP3 TRAM1 TSPAN13 TTN UCP2 USP3 VCAN WSB1 WWC2 WWC3 WWTR1 YAP1 ZBTB20 ZWINT

Down-regulated or lower (244):
TMEM158 PI3 ATOX1 LEFTY1 EIF5A CYBB GM2A FAM171A1 SLAMF7 GLS RNF10 MYLK PF4 XYLT1 CDH1 SERPINA1 TCEAL2 APOBEC3G POU2AF1 MFAP3L LAPTM5 NPC2 ANXA10 EREG ECM1
ATRAID PLCG2 DLK1 MIF PLEKHM1 STAT4 TNFRSF17 RUBCNL IRF1 LY96 TSPAN8 APP SLC39A4 TTR THBS1 LGALS4 SERPINB2 UGT2B17 IFITM2 ST6GALNAC2 GCH1 ADD3 CYBA GPX1 S100A2
ALDH5A1 AKR7A2 RIPK4 CHIT1 NKG7 AK4 PFKL RHOC LSS CPA3 CXCL3 ASS1 HLA-DQA1 CD151 MARCKS LYN CYP1B1 GZMH ZIC1 CXCL12 TP63 SRC CHAC1 SPINK1 CEACAM7
MGAT4B OAZ1 KLF2 GSTO1 DHRS2 LCN2 GATA2 WT1 SERPINA3 ADAT1 FTH1 JCHAIN DUSP8 LAMB3 PHLDA1 NAMPT FERMT1 ADRB2 PTX3 RCAN1 MMP12 PPP1R3C CSTB ERAP2 IGFBP2
SQSTM1 IKZF1 KRT13 RRAS2 CAPG IFITM1 OXTR SST KRT5 CX3CR1 ADGRE1 ID1 RCN1 PGK1 ADM DIAPH2 UPP1 ITGB1BP1 IFITM3 CD44 CD8A SMC1A KRT17 GNA15 JAG1
LY75 PRKCH INSIG1 SCG2 FXYD5 SOD1 IL7R CXCL2 AIM2 PIK3R3 TNPO1 PCP4 DSP RPL36 AKR1B10 IL2RG GPX4 KRT14 GPER1 ITK TOX GDF3 APOC2 MXRA7 NTRK2
SDC1 KRT15 ALDOA RPS5 MSMO1 SELE SIRT3 ELF3 SLC39A8 GIMAP5 TLR4 DYNLT1 ANKRD27 SCUBE2 RRBP1 E2F2 ALDOB SNAI2 SLC67A1 TFDP2 HRAS RELB CTNNB1 MOXD1 TNFRSF9
NBL1 SPARC PIGR PTPN22 PSAT1 HLA-A HSPA2 POLG2 OLFM4 PLXNC1 PSCA ATF3 EPS8L2 CCNG1 ENO1 TTC3 BAMBI MT1X CST7 FABP1 SATB2 KRT6A CDKN1A HLA-B GC
PRKCA PYGB DDIT4 PLAC8 ETS2 METRN CEMIP SEMA5A CXCL1 AP3S1 FCGBP SERPINB5 DNAJC12 SHC1 SLC7A11 ITM2A MYB SCN3A G3BP1 CXCL5 PADI2 ATP5PD ALAS2 SNCA AKR7A3
S100P EBI3 UGT2B15 GPX2 QPRT NDRG1 TRIB1 ADAMDEC1 CAMK2N1 P4HA1 ALB DUOX2 CCL5 CRISPLD2 TLE4 COCH SMURF2 RGS20 SUPV3L1
